CPC013 A549 6H-BRD-K87909389-10.0
Homo sapiens, Enrichr library LINCS L1000 Chem Pert

Set type: genes differentially expressed after treatment with a drug or compound
Resource: https://clue.io/

Up-regulated or higher (80):
CDH2 NEU2 CDIP1 CIB2 SLC25A46 AGER TG OR10J1 CCL17 IGF2R GNG5 ECEL1 C14orf93 CHKB HNRNPA3 CNOT8 APOOL JUN TMEM109 TIPARP CADM4 ZNF862 DNAJC6 FAM86B1 ATP2A3
ELAVL4 CNOT3 DYNC1LI2 PRL RADX GABRP IL22RA1 DOCK6 CYP1A2 ATP6V0A1 RRN3 NR4A3 HMGN5 IFI44L ASB4 ATP6V0C KIRREL1 AP2B1 ARHGAP26 PCLAF CD55 UCP3 ZNF821 PTMA CDK10
ADCY9 CCDC91 TM9SF1 NOS2 FRMPD1 LYST EID1 IGFALS CCND2 CDC14A TOX4 TAF1D KLHL28 APOA1 MAN2B1 ASS1 ZNF512B LPCAT3 HSPB6 CASQ2 PHC1 DOCK2 LASP1 DNASE2 CCL18
CAMK2B COCH ZNF83 C2orf72 AFF1

Down-regulated or lower (138):
ABCA5, ABCA6, ABCF1, ACTB, ACTN2, ADAM22, ADH5, ADH7, AGK, AGRP, AIMP1, AK2, AKAP13, AKT3, ALX3, AMACR, AMDHD2, ANGPTL2, ANKRD10, ANXA11, ANXA5, AQP1, ARHGAP25, ARHGAP32, ARID5B,
ARL15, ARPC2, ARSD, ATP2C1, AUH, AURKA, BACH1, BCAT2, BHLHE40, BIRC3, BMS1, C1orf35, C3, CA14, CARMIL1, CASP3, CCN2, CCND3, CDC25B, CENPI, CFLAR, CHI3L1, CHIC2, CLDN11, COL9A2,
COPS7A, CREBBP, CSN3, CTF1, CYLD, CYP27B1, CYP3A43, DAGLA, DAXX, DCTD, DDR1, DKK3, DMP1, DNAJA3, DOK5, DOLPP1, DPP6, DPYD, DSG2, DSN1, EDA, EED, EGFR, ELAC2, EML3,
EPO, EVX1, FAM149A, FAM149B1, FAM153A, FAM174B, FANCC, FBXL6, FDFT1, FFAR3, FKBP4, FOXC2, FOXP3, FTCD, GLUD2, GNA12, GNAS, GRB10, GTF2E2, HEG1, HEMK1, HFE, HROB, ICAM3, IFNA2,
JADE2, JMJD6, KIF14, KLF9, KLHL21, LHX1, LIPA, MAP2K5, METRN, MYCBP2, NALF2, NNT, NOSIP, NPC1, NQO2, NUP62, NUSAP1, OXA1L, PCM1, PHGDH, PHKB, PLSCR3, PSMD2, PTK2B, RAB3GAP1,
RAC2, RHOV, RXYLT1, SH3BP5, SKIC2, SMNDC1, SOX11, SQOR, STAT5B, TFDP1, TIMM9, TMCO1, ZNF586
